Organism: Homo sapiens
Source: Harmonizome dataset LINCS L1000 CMAP Chemical Perturbation Consensus Signatures
Set type: small molecule perturbation
Association: gene-small molecule associations by differential expression of gene following small molecule perturbation
Measurement: gene expression by L1000 assay

Increased expression (58):
MAPKAPK3 ATMIN STAT5B TOPBP1 ZNF710 NGRN METRN MCOLN1 CD1B DRC8 LIN7A NT5C2 DNAI7 DNAJC9 COX4I1 DZANK1 TREM1 ZNF557 BLTP3B MED8 GPR183 APH1B CISH CYSLTR2 ALDH3B1
LZTFL1 CST8 CLEC7A TIMM23 LYN RAB8B ELP5 RBMXL2 NRTN BBOF1 KBTBD4 FAM174B CD1E ZNF141 CNTN5 P3H1 GINS2 NAIP PLXND1 NECAB2 TEX10 TBC1D2 CDC20 DAP PAMR1
GPR37 SNED1 ZNF23 ZDHHC11 CD244 DEPTOR SPG7 SIDT1

Decreased expression (62):
- MT2A (metallothionein 2A)
- HSD17B10 (hydroxysteroid 17-beta dehydrogenase 10)
- PLK1 (polo like kinase 1)
- MT1X (metallothionein 1X)
- GUCA1B (guanylate cyclase activator 1B)
- GARNL3 (GTPase activating Rap/RanGAP domain like 3)
- GNAI1 (G protein subunit alpha i1)
- MT1H (metallothionein 1H)
- BEND5 (BEN domain containing 5)
- MT1E (metallothionein 1E)
- AMOT (angiomotin)
- MT1HL1 (metallothionein 1H like 1)
- RAB11FIP2 (RAB11 family interacting protein 2)
- OR7A10 (olfactory receptor family 7 subfamily A member 10)
- ATP10B (ATPase phospholipid transporting 10B (putative))
- DNM1L (dynamin 1L)
- GNB3 (G protein subunit beta 3)
- EXTL1 (exostosin like glycosyltransferase 1)
- PTH1R (parathyroid hormone 1 receptor)
- MT1G (metallothionein 1G)
- PCCB (propionyl-CoA carboxylase subunit beta)
- STAB1 (stabilin 1)
- GALNT8 (polypeptide N-acetylgalactosaminyltransferase 8)
- PAPOLB (poly(A) polymerase beta)
- ADAMTS7 (ADAM metallopeptidase with thrombospondin type 1 motif 7)
- GAB1 (GRB2 associated binding protein 1)
- RASA2 (RAS p21 protein activator 2)
- HDHD5 (haloacid dehalogenase like hydrolase domain containing 5)
- TAL1 (TAL bHLH transcription factor 1, erythroid differentiation factor)
- MT1F (metallothionein 1F)
- MCTS1 (MCTS1 re-initiation and release factor)
- ELP1 (elongator acetyltransferase complex subunit 1)
- C3orf36 (chromosome 3 putative open reading frame 36)
- SH3BP5 (SH3 domain binding protein 5)
- DLX6 (distal-less homeobox 6)
- FADS3 (fatty acid desaturase 3)
- MAGEA4 (MAGE family member A4)
- S100B (S100 calcium binding protein B)
- IL10 (interleukin 10)
- MSI1 (musashi RNA binding protein 1)
- KCNH2 (potassium voltage-gated channel subfamily H member 2)
- SOD1 (superoxide dismutase 1)
- RNF128 (ring finger protein 128)
- ADM2 (adrenomedullin 2)
- TPSAB1 (tryptase alpha/beta 1)
- EPHB1 (EPH receptor B1)
- CXADR (CXADR cell adhesion molecule)
- APBB2 (amyloid beta precursor protein binding family B member 2)
- CACNA1H (calcium voltage-gated channel subunit alpha1 H)
- SLC2A4 (solute carrier family 2 member 4)
- MTNR1A (melatonin receptor 1A)
- QDPR (quinoid dihydropteridine reductase)
- RAMP2 (receptor activity modifying protein 2)
- ALDH8A1 (aldehyde dehydrogenase 8 family member A1)
- CBX6 (chromobox 6)
- KLK14 (kallikrein related peptidase 14)
- COBLL1 (cordon-bleu WH2 repeat protein like 1)
- PNLIPRP1 (pancreatic lipase related protein 1)
- CBLIF (cobalamin binding intrinsic factor)
- EMD (emerin)
- PFKL (phosphofructokinase, liver type)
- PRDM11 (PR/SET domain 11)

Set: BRD-K96393402
